Etoposide-188 mg/kg in Corn Oil-Rat-Spleen-1d
Rattus norvegicus, Enrichr library DrugMatrix

Set type: genes differentially expressed in rat or human cells and tissues after a compound
Resource: https://ntp.niehs.nih.gov/drugmatrix/

Up-regulated or higher (293):
Tln2, Ppm1f, Tnf, Foxm1, Ctsf, Rfc2, Olr1, C9h2orf69, Cxcl12, Camk2g, Ramp2, Slpi, Spon2, Shank3, Gpha2, Vps25, Cavin3, Ctss, Sctr, Tgfbr1, Sert1, Septin4, LOC120101643, Pcolce, Ubl3,
Emc6, Mgp, Tmem50a, Col5a1, Lcp1, Phlda3, Dbndd2, Pnp, S100b, Fbxo6, Grn, Tsen34, Ghdc, C1qb, Gsta2, Rraga, Timp2, Cxcl16, Gpx3, Ppp1ca, Ibsp, Fcgr1a, Adora1, Leng9, Prelid1,
Rarres2, Sparc, Abhd8, Apoe, Psma1, Sumo3, Pitpnb, Septin9, Pon2, Setd1a, Acp5, Wipf1, Ppp1r18, Pmvk, Tnfsf12, Vipr1, Mfge8, Ccl5, Rnf114, Dusp2, LOC366772, Mgat1, Klhdc8a, Capn9, Cnp,
Jun, Clu, Mllt6, Vps29, Vcam1, Id3, Shmt2, Ptpn7, Gstt3, Cd63, Sars1, Usp2, Rassf5, Mxd4, Cdc42, Ddx24, Laptm5, Adora3, Alpk3, Pola2, Vamp2, Tars1, Nedd4, Fcgr3a, Gldc,
Churc1, Pgam1, Foxn3, Pklr, Map3k12, Chd3, Ggh, Eln, Cyp1b1, Nap1l4, Rrp7a, P4hb, Anapc2, Barhl1, Atp5mc2, Hfe, Cp, Txnip, Lrpap1, Mrps5, Mtus1, Rai14, Crmp1, Abtb2, Rtn1,
Polr1h, Adamtsl4, Slc4a1, Pld2, Gzma, Hrg, Clec4a3, Acaa2, Ly86, Sstr2, Mmp2, Hrk, Clcn1, Muc17, Pkd2, Serpini2, Sema6a, Banf1, Gstp1, Irf7, Cxcl11, Glul, Pgk1, Mrpl17, Npc2,
Kti12, Nfkb1, C1h19orf12, Stx1b, C1qc, Sh2b1, Pttg1ip, Septin5, Capg, Prpsap2, Tyrobp, Vamp5, Psmd2, Atp1a2, Npy, Fkbp1a, Cisd1, Trnt1, Shisa5, Ptgds, Glod5, Sap30bp, Cdk19, RGD1563521, C2,
Tuba1b, Smad5, Icam2, Akr1b1, Dusp3, Cxcl9, Marcksl1, Tmem43, Hnrnpa1, Ctla2a, Psmd3, Maf, Creb1, Nlgn2, Fcgrt, Dnpep, Asic3, Inhbe, Kmt5c, Katnbl1, Lage3, Hmox1, Aldh3a2, Kiaa0930, Fermt3,
Laptm4b, B3gnt7, Sox18, Psmb10, Pole4, Akap4, Clic2, Eif5, Bri3, Pnpla2, Dapk1, Hal, Vps51, Cyp2c6, Dpp7, Atp1b3, Rhog, Ripk3, Tcf7, Snx5, Rab29, Arhgef7, Iah1, Psme1, Pik3cd,
Nrbp1, Snn, Rita1, Slc7a12, Lgals3bp, Arrb2, Trex1, Polr2i, Tacr1, ARD1, Cyp1a1, Fcna, Atp1a3, Psmb9, Abi1, Nptxr, Mag, Pip5k1c, Baat, Rheb, Clns1a, Cxcl10, Zfp133, Kcna2, Stk38,
Aif1, Srrm2, Folr1, Dus1l, Psmd11, Acta1, Foxa3, Axl, Flna, Myo9a, Nrep, Vamp4, Ceacam9, Per1, Plcg1, Adamtsl2, Selenop, Slco2b1, Nkg7, Gstm1, Gsta3, Inpp5b, Ccng1, Cd53, LOC100910973, Dmac1,
Tmem176a, Mbd3, Hipk3, Etnk1, Il2rb, Faap24, Trappc6a, Cd1d1, Ddi2, Pabir1, Pmp22, Pecr, Cyb5r4, Sft2d1, Slc6a18, Pold4, Ltbp4

Down-regulated or lower (307):
Hmgb2, Nxt1, Csde1, Cnn2, Pip4k2a, Als2cl, Fbl, Creg1, Pum1, Copa, Khk, Cdk1, Lyl1, Vim, Ifrd2, Rpl35a, Pum2, Snrnp27, Rps8, Bpgm, Urah, Tram1, Zc3h15-ps3, Slc16a1, Mki67,
Rbbp7, Kifc1, Psme4, Alox15, Atp6v1f, Tardbp, Gypc, RGD1561181, Top3b, Nop53, Snrpb, Dnajc9, Arhgdib, Il16, Hp1bp3, Cul3, Bnip3l, Mpp1, Ywhah, Psmb3, Gmfg, Selenow, Sdcbp, Cpeb4, Atp5mc3,
Hspa5, Wapl, Phf2, Rack1, Psmb4, Rpl29, LOC120102456, Anxa1, Hmgn3, Tacc3, Eef1b2, Dut, Mybl2, Stradb, Cltc, Fcmr, Hipk1, Ankrd13c, Atp5mf, Selenof, Tcp11l2, C1qa, Minpp1, Papss1, Prph,
Morc3, Hmgn1, Fam120a, Tmem256, Zfp638, Mkrn1, Nme2, Chchd3, Use1, Slu7, Tsc22d4, Fam117a, Stmp1, Ucp2, St3gal5, Trim28, Arf5, Cr1l, Tspan8, Abtb1, Acyp1, Cops9, Asns, Sod1, Cks2,
Ypel4, Rpl39, Pcbp1, Eif4a1, Dyrk2, H2az2, Ybx3, Tpm4, Psmc2, Ankrd10, Ptprc, Lyz2, Snx3, Acta2, Cdr2, Fcf1, RBMXRT, Zmynd8, Atp5f1a, Il2rg, Cndp1, Gspt1, Akap17a, Fam89b, Ddx6,
Hmbs, Tmem14c, Mrpl18, Psma2, Tfrc, RT1-DMb, Rpl10a, Gpnmb, Lamtor2, Rpl12, Anp32e, Ptprj, Memo1, Srsf5, Unc119, Marcks, Cdkn2c, Incenp, Hnrnpm, Tagln, Stmn1, LOC685548, Psmd5, Rps7-ps20, Rfc3,
Qki, Mycbp2, Hspe1, Myo9b, Hemgn, Pck2, Creld2, Popdc2, Rab8b, Pts, Top1, Plac8, Micos10, S100a4, Rsad2, Rexo2, Spc24, Lsm5, Uqcrh, Eif3a, Rps6, LOC685020, Ube2b, Rpl32, Kmt5a,
Rpsa, Cd74, Nedd4l, Eif4e2, Mmp14, Srd5a3, Arap1, Psma5, Clta, Hspa8, Unc93b1, Rps3a, Alad, Cenpt, Nup210, Urod, Ncapd2, Gclm, Ewsr1, Hnrnpf, Snrpel1, Cox7b, Usp7, Haus4, Rps17,
Pgap6, Prpf38b, Ccna2, Hk1, Rab24, Rab5if, Rec114, Tpt1, Xpo7, Macroh2a1, Cd37, Rps10, Dek, Ca2, Bcas2, Gda, Sdhb, Fth1, Ndufa5, Cnot10, Fbxo7, Suox, Rrm1, Dohh, Tubb4b,
Atp5f1c, Abcb10, Arhgap11a, RGD1564906, Wbp2, Gclc, Emb, Hectd1, Eif5b-ps1, Samm50, Rnaset2, Kcnn4, Trak2, Sfpq, Lgals3, Npm1, Cmpk1, Psma4, Myh9, Nap1l1, Ciao2a, Rpl23, Prc1, Rnf10, Alas2,
Rpl6, Chd4, Son, Tmed2, Atad2, Rps11, Kif15, Uba2, Cdca8, Calm2, Arhgap4, Med1, Larp4b, Zfp36l1, Swi5, Cfl1, Arhgef18, Prdx2, Trir, Eif3h, Ran, Kel, Zfand6, Capn15, Prg2,
Dhrs1, Rpl10, Gadd45a, Rbm39, Sub1, Btf3, Hmgb1, Mpst, Rps20, Tmed9, Tubb5, Isca1, Rmnd5a, Tmcc2, Dazap1, Bola3, Rps15, Prpf39, Fn3k, Dennd5a, Jchain, Rilpl2, Ctsh, Spop, Dhrs11,
Atp6v0b, Nfe2, Tagln2, Scn4a, Ybx1, Fech, H2ax
